Hydroxyurea-59 mg/kg in Saline-Rat-Liver-0.25d
Rattus norvegicus, Enrichr library DrugMatrix

Set type: genes differentially expressed in rat or human cells and tissues after a compound
Resource: https://ntp.niehs.nih.gov/drugmatrix/

Up-regulated or higher (247):
Tfrc, Vps51, Nme2, Decr1, Ccdc47, Pcbp1, Pgk1, Orm1, Ubl3, Fbl, Hbp1, C1galt1c1, Il6st, Creg1, Abcc2, Gars1, Stt3b, Wbp1l, Sec11a, Nfib, Fabp1, Ugt2b15, Osbpl9, Perp, Slc37a4,
Hspe1, Zfand6, Reln, Aadac, Cox18, Acaa1b, Hprt1, A2m, Gclm, Hspa8, Timm8a1, Hmgn1, Copa, Tmem14c, Pyroxd2, Tbce, Serp1, Akr7a3, Zfp36l1, Timm10, Pon1, Pacc1, Gnmt, Abraxas2, Asgr1,
Fgb, Cycs, Rps3a, Tmed9, Eif5, Rps6, Srsf5, Mtss1, C17h6orf62-ps1, Upb1, Acadm, Mta2, Ubr7, Mrps5, Enpp2, Akap4, C10h5orf15, Cox7b, Diaph1, Clk4, Rps20, Cfi, Ergic1, Psmb7, Mrfap1,
Psme4, Rbm39, Nupr1, Mtarc1, Psma5, Lamtor2, Aldh3a2, Rreb1, Ghdc, Tfam, Rida, Agxt2, Nt5e, Cbfb, Gc, Rpl23, Rps8, Rnase4, Fabp7, Eef1b2, Kmt2b, Cyp2c11, Cnot10, Vmp1, Col18a1,
Pitpnb, Psma2, Pabir1, Txn1, Ahcy, Cideb, Stard7, Mpnd, St3gal6, Snw1, Cxxc5, Cops2, Hnrnpf, Rab11a, Tmub1, Cyp7a1, Babam2, Sult2a1, Selenof, Aldh6a1, Mtch2, Rpp14, Rps19, Glul, Sdf4,
Hp, Cxhxorf38, Trappc13, Mrps35, Tardbp, Dynll2, Tspan12, Rbis, Lhpp, Hnrnpk, Isg20l1, Dnajc15, Hao2, Ran, Pop5, Pck1, Mrpl15, Spcs3, Pon2, Slc40a1, Itih3, Tmed2, Erlin1, Chmp5, Sdcbp,
Phb2, Ppcs, Stat3, Grpel1, Popdc2, Nipsnap3a, Plpp3, Rab5if, Atpaf2, Cdv3l1, Havcr1, Hnrnpm, Cdc50a, Itih4, UGT1A6, Tm9sf2, Gnpnat1, Cpb2, Smim14, Gdi2, Serpina11, Ndufv2, Arl6ip5, Lcat, Dnaja2,
Atp5mc3, Vdac2, Lamp1, Sec22b, Cdo1, Immt, Slc39a8, Uba2, Ca3, Dnajb9, Acta2, Rps17, Eif5b-ps1, Pdia4, Vdac3, Dpys, Acox1, Tmbim6, Tmem256, Mxd4, Uqcrc2, Ankrd13c, Fth1, Snrpel1, Ldhal1,
Iars1, Kank1, Hspa5, Cltc, Fetub, Nfe2l2, Eif4a1, Psmd2, Nsun2, Tmem150a, Myadm, Slc34a2, Prodh2, Gne, Cox7a2l, Sephs2, Auh, Btf3, Dgat2, Ces1e, Mrpl9, F5, Snrnp25, Acadl, Tmpo,
Yipf5, Ephx1, Rpsa, Sar1b, Tram1, Nudt4, Sec23b, Peli1, Nit2, Sc5d, Gsta3, Kdelr2, Pfdn5, Mrps7, Tgoln2, Marchf6, Dars1, Nr1i2, Ppa1, Vegfa, Atp5f1a, Myh9

Down-regulated or lower (353):
Cpn1 Ppp2r1b Psmd3 Oas1k Apcs Pnp Cmc1 Sumo3 RT1-Da Sparc Manbal Polr2g Mdh2 HSD3B Abcb11 Mbl1 Atp5po Ppp4r3a Eci3 Isca2 Apoe Fh Cyp2c6 Psme1 Rpl39
Lrpap1 Nme3 Sdhb Kgd4 Manf Ugdh Tmem176a Khk Abcc6 Gstp1 Cp Copz1 Gls2 Slc39a4 Ypel3 Hbs1l Smad5 Scp2 Naxe Serpina3c Ccdc17 Psmg1 Ctss Plin3 Hsd17b2
Fkbp1a Ftcd Rraga Fcgrt Wfdc2 Ufsp2 Rbm25l1 Serpind1 Acsm2 Lias Cela1 Stard10 Kmo Polg2 Ndufb11 Psma1 Prdx2 Comt Cyp2f4 Ca5a Cops9 Cox14 Rpl12 Ppm1f Dio1
Rpl6 Eef2 Nipsnap1 Dnase1l3 Kynu Manba Rnls Psma4 Baat Dmac1 Tmem97 Ddc Prph Rnf114 F10 Slc25a10 Tcp1 Asgr2 Sdhd C5h1orf210 Cpt1a Fbp1 Pccb Mpc1 Psma6
Pold4 Hsd17b6 Cavin3 Lrp1 Psmb9 Trappc6a Eif2s2 Rpl10 Bsg Nsdhl Prdx4 RGD1565157 C18h18orf32 Cyb5a Iah1 Tsku Cd14 Usp3 Adhfe1 Higd2a Sigmar1 Pttg1ip Mgst1 Hmga2 Os9
Tmem223 Banf1 Map2k5 Wdr83os Rps6kb1 Lgals3bp G0s2 Cyp2a2 Mvk Akr1a1 Prelid1 Grhpr Cisd1 Alad Enpep Rnpep Hadh Gck Nrep Stac3 Mrps25 Agpat2 Echdc2 Cxcl12 Osgin1
Ddx54 Vps29 Acadvl Fasn Yif1a Msmo1 Nit1 Cdip1 Acsl3 Tpt1 Tyrobp Dhrs1 Puf60 Serping1 C3 Psmd6 Slc22a7 Srd5a1 Cd63 Cuta Stmp1 Depp1 Clu Acyp1 Slpi
Srm Acox2 Jagn1 Slc25a25 Fbxl5 Ndufb8 Msrb1 Otc Atp5f1d Lamp2 C1qbp Acad8 Mtarc2 Bcr Pdia3 Bzw1 Csad Btbd2 C4bpb Ivd Cox19 Masp2 Serpina3n Yipf1 Nedd4
Mat1a Lsr Pemt Cyp3a18 Arhgef19 Apoa5 Gda Eef1g Slc22a18 Chrac1 Ehhadh Med23 Lamtor1 Ube2r2 Apoc1 Tmem50a Fah Reep6 Fmo5 Tle5 Rbm18 Ltap1 Gjb1 Haao Urah
Acly Hcfc1r1 Cyp2e1 Rab29 Ccs Mgat4b C1qb Cpq Eif2s1 Cisd3 Pgrmc1 Acsl1 Rpl32 Tat Rps15 Slc27a2 Abhd14b Nlgn2 Cib1 Tst Inhbe Ywhah Ndufs7 Prdx1 Slc7a9
Avpr1a Gsta2 Hsbp1 Hadhb Rcl1 Orc4 Acsl4 Psmc5 Cth Gstm1 Atp5mc2 Sdc2 Mrps16 Gamt Fahd2a C4bpa Pgap6 Sult1e1 Rab38 Npc2 Rnf10 Atp5pb Slc7a7 Ethe1 Ctdsp1
Lgals8 P2ry2 Ap2m1 Nptxr Acads LOC120101643 Pmpca Cyp2c22 Fbxo9 Nedd8 Slc66a2 Arf5 Serpina3m Mgat1 Cpd Lsm10 Apoa2 Fech Sds Fdft1 Macrod1 Tceal9 Ostf1 Cyp1a2 Rnd2
Cebpa Nr1h4 Txnip Gchfr Msl2 Rps11 Apoa1 Gabarap Cyp3a23-3a1 Cope Mvd Ilk Ndufb7 RGD1564906 Rarres2 Vtn RGD1561181 Ldha Degs1 Adh1c Usp38 Fahd1 Rps10 Atp6v0b Oxa1l
Selenop Med4 Tmem205 Unc5a Stap2 Akr1c14 Amfr Tmem53 Cd302 Swi5 Psmb3 Pxmp2 Dhrs3 C1s Churc1 Ncl-ps1 Gk Hrg Sdf2l1 Pmvk Polr2i Azgp1 Aif1 Hpn Cd1d1
Ndufb5 Retsat Sert1
